Compound: cyclic adenosine monophosphate
Species: Homo sapiens
Database: DSigDB
Evidence: expression signature from Connectivity Map microarrays

Down in HL60 cells (1):
CCL2

Up in HL60 cells (2):
- ADORA3 (adenosine A3 receptor)
- FKBP5 (FKBP prolyl isomerase 5)

Down in MCF7 cells (2):
- CFDP1 (chromatin remodeling protein CFDP1)
- TRMT2B (tRNA methyltransferase 2B)

Up in MCF7 cells (3):
- RCC1 (regulator of chromosome condensation 1)
- RAD23B (RAD23 nucleotide excision repair protein B)
- AP1S1 (adaptor related protein complex 1 subunit sigma 1)
